Gene set: CD4
Species: Homo sapiens
Database: Harmonizome dataset LINCS L1000 CMAP CRISPR Knockout Consensus Signatures
Description: CD4 molecule. This gene encodes a membrane glycoprotein of T lymphocytes that interacts with major histocompatibility complex class II antigenes and is also a receptor for the human immunodeficiency virus. This gene is expressed not only in T lymphocytes, but also in B cells, macrophages, and granulocytes. It is also expressed in specific regions of the brain. The protein functions to initiate or augment the early phase of T-cell activation, and may function as an important mediator of indirect neuronal damage in infectious and immune-mediated diseases of the central nervous system. Multiple alternatively spliced transcript variants encoding different isoforms have been identified in this gene. [provided by RefSeq, Aug 2010] (NCBI Entrez Gene Database, 920)
Link: https://ncbi.nlm.nih.gov/gene/920
Set type: gene perturbation
Association: gene-gene associations by differential expression of gene A following perturbation of gene B
Measurement: gene expression by L1000 assay

Increased expression (250):
ADD3, RNF167, AOC1, LGALS4, AUTS2, OLFM4, PSMD4, BAMBI, LCN2, ADO, SPRY2, PODXL, ITM2C, NEBL, NRN1, CXCL12, KLK10, HSPA2, F2RL1, CST7, CASP2, NSG1, PTHLH, CXCL1, CAPN3,
IFITM1, APOLD1, ACAA2, IFI6, DSG1, RPS6KA2, PLP1, DIAPH2, ACAT2, DKK3, BHLHE41, IGFBP4, CALB1, HBEGF, IVNS1ABP, IFI27, FAR2, SEMA3B, QDPR, SPARC, PI3, CLIC5, RCAN1, LEFTY1, VWF,
CLNS1A, SELPLG, TMEM176A, MUC2, TSPAN8, HNRNPL, GAB2, MARCKSL1, OXA1L, KRT1, ATP6V1D, HAS2, CDH17, PEBP1, S100A12, ARG1, CXCL14, BBOX1, IFITM2, CEACAM8, CALML3, GATA6, HTRA1, LAMP3, KCNJ15,
DPEP1, RGS5, SPINK4, CDA, PLAUR, FIS1, MAL, PGAP2, MSLN, XPNPEP1, MMP8, ACOT7, TUBB2B, ZIC1, TKTL1, FCGBP, CYFIP2, FLRT3, IL2RG, CFDP1, S100P, RGCC, MGAM, TYRP1, XIC,
SERPINB6, EDN1, CSRP2, BIN1, GNA13, BMP2, TCN1, RFTN1, FBXO11, MAT2A, LSM5, MX1, GJA1, LAMC2, CD81, MACIR, WARS1, CLTB, RNASET2, FA2H, GPM6A, CXCL8, RAPGEF5, FAM107A, CDK18,
EDNRB, ACKR3, PRKCQ, MDC1, KLK6, CBFB, ATP10B, CD96, DEFB1, LORICRIN, ZNF395, CEACAM1, PHLDA1, CDH5, S100B, GPA33, CLEC2B, SERPINI1, SOX17, IFIT1, OPHN1, BPI, SLC47A1, ID4, SORBS3,
EIF3F, LIPG, CSNK1E, ANXA3, ENPEP, ALDOB, SPOCK2, CDV3, SNCA, ATF3, LRP2, CH25H, EPS8L3, IMPDH2, CTSV, PAN2, AAMDC, ASPA, CRELD2, FERMT1, SLPI, PAK1, UPB1, OPTN, IGF2BP2,
MSRB2, COL14A1, PHACTR1, GET1, HERC5, PLS3, KIFAP3, CNTN1, RELB, MAP2K6, CES1, ITPRID2, TGFBR2, ACTA2, TADA2A, ITPK1, MSN, OSTF1, TNFRSF1B, GOLGA8H, DEFB4A, C21orf91, PFKFB3, PLAAT3, DSG3,
NQO2, ZDHHC11, SP110, AVEN, BDH2, MAFB, PLLP, MLANA, ZNF165, SLC2A3, CLC, PMP2, HNRNPH3, PITX3, DUSP7, TIE1, SUPT3H, COG4, GAS6, GALC, TSPAN3, MET, MTR, SAMHD1, EIF1,
FMO2, MOAP1, NR5A1, ARAP2, CELF2, MSL1, GALNT3, TAF10, DOHH, NELL1, KDR, DYNC1I2, CX3CL1, PRSS8, TFDP1, PIP4K2A, PTGER2, SALL1, ZBTB18, CTSZ, WFDC2, OLFML2A, MMP3, MUC13, LINC00623

Decreased expression (248):
DNAJA3, SERPINF1, APOD, HSPB1, TIMM22, AKR1C2, CXCL10, AKR1C1, STXBP2, TOX3, CSRP3, TMEM158, LDOC1, MSMB, CYP1B1, HS2ST1, PRKAR2B, CXCL9, KYNU, PMP22, AMIGO2, KRT7, APLP2, TNFSF10, ALDH1A1,
SLC26A2, PHACTR2, CPM, AKR1C3, OAT, P4HB, KRT19, CLU, METRN, COG7, PLOD2, SPOCK1, SLC15A2, LOXL1, CCNG2, ASPN, BSG, F3, NPY, LIMS1, NEAT1, PERP, RHOBTB3, CEBPA, COL11A1,
H2BC12, COL4A5, APOB, BAD, CPE, COBLL1, EFR3A, SCN3A, DHRS2, CPB1, ANKRD10, SC5D, ZNF91, PSCA, TPSAB1, PPL, CCL19, SLC38A1, TMT1A, P4HTM, TBC1D9, PROM1, SPP1, ABHD3, HOXB2,
AHSG, COPE, FADS3, NBEA, IGFBP1, APOC1, ABCC4, ANXA5, VTCN1, SLC1A3, DNAJC12, AIM2, PCLAF, STAT3, ABCB6, GNA11, APOH, STK39, SLC24A3, PLAU, H1-2, CSTA, GUSBP3, RRM2, PFN2,
PLA2G2A, TMEM165, CILP, RPS4Y1, APOA2, TSPAN9, EEF1A2, HBD, STEAP3, PLIN1, CTSH, LYZ, ABCC5, GAS1, RGS13, ACSL1, COMT, CRIP2, KCTD5, PGC, CROCCP2, GABRP, NUPR1, BEX1, PDGFC,
GDE1, SQLE, SOD2, FSD1, LYN, TMEM267, G6PD, ACSL3, COL10A1, AFP, SPTSSA, TGFB1, SYT17, MAPK10, RAB1A, SCRG1, HNMT, CXCL11, RPL10, CNN3, CD40, STRN3, TPD52L1, POLR2D, TFPI,
PDE8B, SLC38A6, TGFBI, OSBPL10, DUSP5, PLD3, ADIPOQ, EMC3, C2CD2, CST6, FXYD3, MMP7, C3, ADH1B, SPRED2, ATP2B1, MAGEB2, ZMIZ1, EMP3, H2AC25, SCGN, CHI3L2, FADS1, H2BC5, ABAT,
SCAF11, LTF, SNAP25, TMED3, SLC25A1, DEPP1, AHR, GARS1, GLS, RXRA, CD37, OSMR, SGMS1, THUMPD1, KMO, SH3GLB2, PGRMC2, FASN, RBM3, CPD, LPCAT3, PLTP, JUNB, ZFAND6, MAOA,
MED13, TFEC, FABP4, RIN2, RIOK3, CLIC2, PLCB1, CYBC1, GNAO1, CCL8, BLNK, IL17RC, REV3L, CD84, CADM1, GRB7, CLDN4, LRRC40, CIDEC, ISCA1, C1QTNF3, PTK2, TNS3, ACAD8, MLLT3,
ZNF512B, KRT8, EOLA1, MT1F, MEIS2, RAPSN, ZNF544, ATG7, NPTXR, NCKAP1, MS4A6A, ADAMDEC1, CDC20, UPK1B, CITED2, FN1, SERPIND1, SV2B, DCLK1, KRT18, MYBPC1, POLR2J2, SPARCL1
